Bithionol-59 mg/kg in Corn Oil-Rat-Liver-1d
Rattus norvegicus, Enrichr library DrugMatrix

Set type: genes differentially expressed in rat or human cells and tissues after a compound
Resource: https://ntp.niehs.nih.gov/drugmatrix/

Up-regulated or higher (305):
Abhd14b, Acly, Acox1, Acox3, Acp2, Acsl4, Acta2, Acyp1, Adamts1, Adi1, Adprs, Afg3l2, Akr1c14, Akr1d1, Alad, Alb, Aldh3a2, Anapc11, Anapc2, Ankrd13c, Aox1, Apoa1, Apoa2, Apoa5, Apoc1,
Arf4, Arl1, As3mt, Tat, Atp5pb, Atp5po, Atp6v1c1, Bet1, Btf3, Btg2, Bzw1, C17h6orf62-ps1, C1qa, C1s, C4bpa, C5h1orf210, C7h8orf82, Calm2, Cd302, Cdc42, Cdc50a, Chrac1, Cideb, Cisd1, Clpx,
Cmpk1, Col18a1, Comt, Cope, Cops9, Cox7b, Cp, Cpt1a, Crem, Csad, Csde1, Cth, Ctsc, Cyp2a2, Cyp2c11, Cyp2c22, Cyp3a23-3a1, Cyp51, Cyp7a1, Dab2ip, Dars1, Desi2, Dlc1, Dmgdh, Dusp11,
Eif2s2, Eif5, Enc1, Enpp2, Epcam, Erlin1, Exosc4, F10, F5, Fabp1, Fads1, Fads2, Fahd2a, Fam98a, Farsb, Fasn, Fcgrt, Fdft1, Fetub, Fgb, Fhip2a, G6pc1, Gc, Gck, Gemin6,
Gldc, Glyatl2, Gnb1, Gnpnat1, Grhpr, Gsap, Gsta2, Gstm1, Gsta3, Gstt3, Hadh, Hao2, Herpud1, Hmgcs1, Hnrnpf, Hnrnpk, Hoga1, Hpn, Hrg, HSD3B, Hspa8, Hspb8, Idi1, Immt, Insig2, Ipo7,
Isyna1, Jun, Kansl1l, Kdelr1, Kdelr2, Klc4, Klkb1, Lamtor1, Lcat, Lmbrd1, LOC302085, LOC685548, Lrp11, Lrrc42, Luc7l2, Maf1, Mal2, Manba, Mat1a, Mbl1, Mgat4b, Minpp1, Mpc1, Mphosph10, Mpst,
Mrps18b, Mrps7, Msl2, Msmo1, Mst1, Mtarc2, Mvd, Ncln, Ndufb8, Ndufv2, Nedd4, Nfe2l2, Nipsnap1, Nit2, Nr0b2, Nr1h4, Nr2f6, Nsdhl, Nt5e, Nubp1, Optn, Orm1, Osbp, P4hb, Pacc1,
Pcbp1, Pck1, Pcyt2, Pdia3, Pdia4, Pdpk1, Pemt, Pfdn5, Phlda3, Plpp3, Pnpt1, Polr2c, Ppa1, Ppp1ca, Ppp1cc, Ppp2r1b, Prdx4, Proc, Prph, Psma2, Psma6, Psmb3, Psmc1, Psmd11, Psmd3,
Psmd6, Ptgr2, Pts, Pttg1ip, Qki, Rab11a, Rad23b, Ranbp9, Rcbtb2, Rdh11, RGD1564906, RGD1565157, Rnf139, Rnls, Rpl10, Rpl12, Rpl18, Rpl32, Rpl35a, Rpl6, Rpp14, Rps10, Rps17, Rps19, Rps20,
Rps3a, Rps6, Rpsa, S100b, Samm50, Sar1b, Sc5d, Scarb1, Scp2, Sdf2l1, Sec22b, Secisbp2l, Selenof, Serpina10, Serpina3n, Serpind1, Serping1, Shmt2, Sigmar1, Sik1, Slc16a1, Slc17a5, Slc25a25, Slc2a2, Slco1a1,
Sod1, Spcs3, Spp2, Srrm2, Srsf5, Ssr3, St3gal6, Stap2, Stard10, Stat2, Stbd1, Stt3b, Sub1, Sult1b1, SULT1C1, Swi5, Tarbp2, Tars1, Tent2, Tgoln2, Thada, Timcc, Tmbim6, Tmed2, Tmed7,
Tmed9, Tmem150a, Tmem97, Tnfaip1, Tob2, Tprg1l, Trappc6a, Tsc22d1, Tst, Tubb4b, Txn1, Txnip, Ube2r2, Ube2z, Ubl3, Ugdh, Ugt2b15, Unc50, Urah, Uso1, Usp5, Vps29, Vtn, Wbp1l, Yipf5,
Yrdc, Ythdf3, Zfp36l1, Znrf1

Down-regulated or lower (295):
Abcb11, Abcc6, Acad8, Acadm, Acads, Acadvl, Acat1, Acp6, Acsl1, Acss2, Actr10, Acy1, Adh1c, Adora3, Adra2b, Adtrp, Ahcy, Akr1a1, Akr7a3, Alg5, Amacr, Ang, Anp32e, Apcs, Apoe,
Arf5, Arpc1a, Asgr2, Asic3, Atp5f1c, Atp5mc1, Atp5mc2, Atp5mc3, Avpr1a, Azgp1, Baat, Banf1, Bkgd, Bri3, C13h1orf115, C18h18orf32, C1qbp, C3, Ca3, Canx, Capn15, Cbs, Ccl6, Cd14, Cd8b,
Cdo1, Cela1, Cept1, Cfi, Chmp5, Chst10, Cmbl, Copb2, Cops6, Copz1, Cox5a, Cpb2, Cpn1, Crot, Crym, Cxcl12, Cyb5a, Cyp1a2, Cyp2c6, Cyp2e1, Cyp2f4, Cyp3a18, Cyp4f6, Dapk1, Dctpp1,
Dcxr, Ddc, Decr1, Dgat2, Dhtkd1, Dmac1, Dpp4, Dpys, Dus1l, Ebp, Echdc2, Eci3, Eef2, Ehhadh, Eif2s1, Emc3, Enpp3, Ephx1, Ephx2, Etf1, Ethe1, Fam120a, Fbp1, Fbxo9, Fbxw5,
Fcna, Fez2, Fmo3, Ftcd, Fth1, G0s2, Gamt, Gbe1, Gclc, Gclm, Gda, Ghdc, Gk, Glod5, Glul, Gnmt, Gpat4, Guk1, Gusb, Gys2, Hacl1, Hadhb, Hal, Higd2a, Hmga2,
Hmgn1, Hp, Hprt1, Hsd17b2, Hsd3b7, Hspa5, Hspe1, Iah1, Ibsp, Icam1, Inhbe, Insyn1, Isca2, Itih3, Kcna2, Khk, Pnp, Ldha, Ldhal1, Lgals8, Lhpp, Lman1, LOC120101643, LOC120102456, Lrp1,
Ltap1, Macrod1, Mag, Map2k5, Med1, Mgat3, Mgst1, Micos10, Mif, Mmp2, Mpp1, Mrpl15, Mrpl41, Mrpl50, Mrpl53, Mrps23, Mrps33, Mrps35, Mrps5, Msrb1, Mtarc1, Mtch2, Mvk, Naxd, Ndufa3,
Ndufa5, Ndufb7, Nlgn2, Npm1, Nptxr, Nr1h3, Nrep, Nudt7, Nupr1, Osgin1, Ostf1, Pabir1, Pah, Park7, Pccb, Pecr, Perp, Pfdn1, Pgam1, Pgk1, Phb2, Phpt1, Pigr, Pklr, Plbd1,
Plbd2, Pmpca, Pon1, Popdc2, Ppp1r3c, Prelid1, Psma4, Psmb10, Psmb7, Psmd4, Puf60, Pxmp2, Pxmp4, Rab29, Rbm8a, Rbp1, Reep6, RGD1561181, Rhot1, Rida, Rmnd5a, Rnase4, Rnasek, Rnf10, Rnf7,
Rpl10a, Rpl23, Rpl39, Rps11, Rps15, Rps8, Scn4a, Sdhb, Sds, Sec11c, Selenbp1, Sephs2, Serp1, Serpina3c, Serpina3m, Sert1, Shfl, Slc10a1, Slc25a20, Slc25a30, Slc37a4, Slc39a8, Slc6a13, Slco2b1, Slpi,
Smad5, Smpd1, Snapin, Snw1, Snx2, Srd5a1, Srp68, Srsf11, Ssx2ip, Stac3, Stard7, Stmn1, Suclg1, Sult1a1, Sult1e1, Sult2a1, Tbca, Timm10, Timm8a1, Tm9sf1, Tm9sf2, Tmem147, Tmem14c, Tmem176a, Tmem205,
Tmem256, Tnf, Tpt1, Trim11, Trim5, Tsen34, Tsku, Tstd3, Tuba1b, Txndc15, Uba2, Ube2b, Ugp2, Upb1, Uqcrh, Vdac2, Vdac3, Vps51, Wdr83os, Zfhx4
